# meclofenoxate-3707

Organism: Homo sapiens
Source: Harmonizome dataset CMAP Signatures of Differentially Expressed Genes for Small Molecules
Set type: small molecule perturbation
Association: gene-small molecule associations by differential expression of gene following small molecule perturbation
Measurement: gene expression by microarray

Increased expression (100):
ACKR5, AKAP8L, ARTN, BAAT, BBC3, BCL6, BST1, CACNA1I, CACNG1, CALCR, CBLC, CCDC121, CCR9, CD248, CD86, CDHR2, CGA, CIC, COBLL1, COL14A1, COMT, CYP2J2, DCN, DKK3, DPY19L1P1,
DTNA, EFCAB11, EFCAB6, EPB41L1, EPHB1, ERAP1, EYA1, F2RL3, FABP7, FASLG, FBXO40, FBXW4P1, FGF22, FRMD4A, GABBR2, GABRA5, GPD2, GPR19, HAL, IGLJ3, KANK1, KCNJ5, KIAA0319L, KIF1A, KLK10,
KRT17, LAMB4, LRRC17, LRRC75B, LTBP4, MAP7D3, MATN1, MC5R, MEF2D, MRM1, MUC5B, NF1, NOS1AP, ONECUT2, OR2H2, PADI2, PDE10A, PEX16, PLCB2, PLEKHM1, PRIM2, PRKAR1B, PRMT8, PROX1, PTGDS,
PTGS1, PTN, PTPRJ, RAB6A, RAB6B, RASL11B, RGS12, RGS5, RIMS2, RPH3A, SERPINI2, SHMT1, SLC15A2, SLC1A7, SSX1, STAB2, TIAM1, TLK1, TLR1, TRIM29, WDR59, WNT3, XRCC6, YES1, ZIC4

Decreased expression (100):
- TPRA1 (transmembrane protein adipocyte associated 1)
- CENPO (centromere protein O)
- CACNA2D2 (calcium voltage-gated channel auxiliary subunit alpha2delta 2)
- PXMP4 (peroxisomal membrane protein 4)
- ZNF639 (zinc finger protein 639)
- KYAT1 (kynurenine aminotransferase 1)
- SAYSD1 (SAYSVFN motif domain containing 1)
- GTF2I (general transcription factor IIi)
- CLUHP3 (CLUH pseudogene 3)
- GTF2H4 (general transcription factor IIH subunit 4)
- FOXD1 (forkhead box D1)
- BACH2 (BACH transcriptional regulator 2)
- RIN1 (Ras and Rab interactor 1)
- MCOLN1 (mucolipin TRP cation channel 1)
- NFIX (nuclear factor I X)
- NECAP2 (NECAP endocytosis associated 2)
- STRN (striatin)
- AXIN1 (axin 1)
- APOLD1 (apolipoprotein L domain containing 1)
- TOR4A (torsin family 4 member A)
- HSPA1L (heat shock protein family A (Hsp70) member 1 like)
- CYP1A1 (cytochrome P450 family 1 subfamily A member 1)
- ZNF702P (zinc finger protein 702, pseudogene)
- CCS (copper chaperone for superoxide dismutase)
- ASPSCR1 (ASPSCR1 tether for SLC2A4, UBX domain containing)
- H4C3 (H4 clustered histone 3)
- TUBA3C (tubulin alpha 3c)
- EFNB1 (ephrin B1)
- INF2 (inverted formin 2)
- PODXL2 (podocalyxin like 2)
- SFMBT1 (Scm like with four mbt domains 1)
- CDH19 (cadherin 19)
- OSMR (oncostatin M receptor)
- SLC17A5 (solute carrier family 17 member 5)
- HLA-DMA (major histocompatibility complex, class II, DM alpha)
- CYP2W1 (cytochrome P450 family 2 subfamily W member 1)
- EML4 (EMAP like 4)
- TUBB2B (tubulin beta 2B class IIb)
- PLA2G15 (phospholipase A2 group XV)
- H2AC17 (H2A clustered histone 17)
- PARP3 (poly(ADP-ribose) polymerase family member 3)
- TSKU (tsukushi, small leucine rich proteoglycan)
- AIPL1 (AIP like 1 HSP90 co-chaperone)
- OSR2 (odd-skipped related transciption factor 2)
- AP5Z1 (adaptor related protein complex 5 subunit zeta 1)
- YJU2 (YJU2 splicing factor homolog)
- TNFSF12 (TNF superfamily member 12)
- TGFB3 (transforming growth factor beta 3)
- PAIP2B (poly(A) binding protein interacting protein 2B)
- ZBTB22 (zinc finger and BTB domain containing 22)
- FKRP (fukutin related protein)
- TRAC (T cell receptor alpha constant)
- RPL10L (ribosomal protein L10 like)
- MYOZ3 (myozenin 3)
- NRTN (neurturin)
- ABCB8 (ATP binding cassette subfamily B member 8)
- IGFLR1 (IGF like family receptor 1)
- TMEM53 (transmembrane protein 53)
- MACF1 (microtubule actin crosslinking factor 1)
- HOXA4 (homeobox A4)
- TBC1D2 (TBC1 domain family member 2)
- DENND2D (DENN domain containing 2D)
- WDR18 (WD repeat domain 18)
- S100A3 (S100 calcium binding protein A3)
- CLSTN3 (calsyntenin 3)
- DBR1 (debranching RNA lariats 1)
- FGL1 (fibrinogen like 1)
- CES3 (carboxylesterase 3)
- RPA4 (replication protein A4)
- ZNF768 (zinc finger protein 768)
- ISYNA1 (inositol-3-phosphate synthase 1)
- DIO3 (iodothyronine deiodinase 3)
- MFHAS1 (multifunctional ROCO family signaling regulator 1)
- SDC3 (syndecan 3)
- TRABD (TraB domain containing)
- GRB7 (growth factor receptor bound protein 7)
- ERN2 (endoplasmic reticulum to nucleus signaling 2)
- MRPL44 (mitochondrial ribosomal protein L44)
- CLCA1 (chloride channel accessory 1)
- CYBRD1 (cytochrome b reductase 1)
- TM7SF2 (transmembrane 7 superfamily member 2)
- CFAP69 (cilia and flagella associated protein 69)
- ANOS1 (anosmin 1)
- SLN (sarcolipin)
- ZNF480 (zinc finger protein 480)
- PRR15L (proline rich 15 like)
- CLCN6 (Cl-/H+ antiporter 6)
- NXPE3 (neurexophilin and PC-esterase domain family member 3)
- PLEKHG6 (pleckstrin homology and RhoGEF domain containing G6)
- NT5M (5',3'-nucleotidase, mitochondrial)
- PEX26 (peroxisomal biogenesis factor 26)
- BCL11B (BCL11 transcription factor B)
- TMEM8B (transmembrane protein 8B)
- TMEM74B (transmembrane protein 74B)
- HOXB9 (homeobox B9)
- SLITRK5 (SLIT and NTRK like family member 5)
- C5 (complement C5)
- ZNF442 (zinc finger protein 442)
- LIN7B (lin-7 cell polarity scaffold B)
- SLC3A1 (solute carrier family 3 member 1)
